# AE-09-SG21_10uM

Organism: Homo sapiens
Source: Harmonizome dataset NIBR DRUG-seq U2OS MoA Box Gene Expression Profiles
Set type: drug perturbation
Association: gene-drug perturbation associations by differential expression of gene following drug perturbation
Measurement: gene expression by RNA-seq

Dose=10uM, Tarenflurbil, Antiamyloidogenic Agents;NF-kappaB (NFKB) Modulators;gamma-Secretase Inhibitors targeting PTGS1, PTGS2, APP (Novartis, 92337)

Increased expression (2):
RHOG MYL6

Decreased expression (117):
COX6A1, SMPDL3B, DUSP28, GUK1, SPATA20, CENPT, CES2, GPX4, APH1A, ADCK2, DOHH, GPANK1, ERFE, MGLL, SBF1, CDCA7L, BOLA1, ARRB2, MSRB3, ZNF83, THTPA, ZMAT5, TMEM69, CLIC1, ZNF428,
SERF2, CD44, FAM91A1, CCM2, OXLD1, SERTAD2, XTBD1, ANAPC11, TBL3, BCL7C, CCNI, DRAP1, NDUFA3, SLC50A1, FDX2, RPS6KB2, ITM2C, IRGQ, RPS2, SELENOM, RHOC, NGDN, BYSL, DVL1, CTU1,
ATP8B2, HSPA1B, FKBP4, JPT1, UBXN6, AURKAIP1, METTL26, NT5C, MVB12A, TRIB1, NDUFB7, ZMYM4, YAE1, COQ8B, RPL36, CENPV, HECTD3, NINJ1, CCDC93, S100A9, PHB2, ZFP90, PEX39, COX6B1, VBP1,
PQBP1, CERS6, PCM1, OAZ2, NDUFB9, LYSMD4, RPSA, MYL9, RPL28, ILK, PSME2, PSMD3, CCL26, LAMB3, DUSP8, EIF1AD, PRNP, RAD23A, BRCA1, MRPL13, USF2, MZT2A, MAZ, ENG, G6PC3,
MZT2B, ZNF579, SLC25A39, SLC2A4RG, ECI1, XPO6, ZDHHC16, CTNNBIP1, IMPA2, PLA2G15, RBCK1, COMMD4, DEF8, DPH2, SYNJ2BP-COX16, DMWD, NME1

Link: https://pubchem.ncbi.nlm.nih.gov/compound/92337
